MYNN
Homo sapiens, CM4AI KOLF21J CRISPRi Gene Perturbation Atlas, Harmonizome

Up-regulated genes (242):
ABCA4, ABHD10, ABLIM3, ABO, ACSL5, ACTB, ACTL10, ADAMTS18, ALDH1A1, ALG6, ALLC, ALOX15, AMMECR1, AMN, AMPD1, ANXA2R, AOC3, APOL1, ARGLU1, ARL14EPL, ARMH2, ATP6V1B1, BBS2, BLOC1S1, BLTP3B,
BMS1, BMX, BTBD16, C1QTNF12, C1QTNF2, C7orf57, C8orf74, CABP4, CAGE1, CALD1, CARD9, CASP5, CCDC83, CD80, CES4A, CFHR4, CHRNA1, CHRNG, CKAP2L, CKMT1A, CLEC19A, CLK2, CMTM2, COL13A1, COL19A1,
CSNK2A2IP, CTXND1, CXCL13, CYP21A2, CYP26C1, CYP2C8, CYP2E1, DIRAS1, DIRAS2, DND1, DNHD1, DRC8, DYNLRB2, EBI3, EME1, ESAM, FAM228A, FBP2, FBXO47, FGF9, FOXM1, FOXRED1, FPR3, FXYD1, FXYD2,
GABRG1, GBP3, GCKR, GCSAML, GH2, GIPC3, GLIPR1L1, GML, GNA14, GPR179, GTF2A1, HBG2, HEATR9, HES2, HLF, HORMAD1, HRG, IGF2, IL17B, IL18R1, IL36G, IL4I1, IRAG2, ITGA4, ITGAX,
IZUMO4, KCNK3, KCNK9, KCNN4, KLHL6, KRT77, LEPROTL1, LGSN, LINC02798, LINGO4, LMX1A, LMX1B, LZIC, MAB21L3, MAG, MAGED4, MAP3K19, MAP3K6, MLANA, MLIP, MMP3, MMP7, MOGAT3, MRPL52, MSX1,
MTR, MUC20, MUC22, MYH6, MYZAP, NFE2, NLRP7, NOX1, NPIPB7, NPPC, NUTM2D, OCM2, OPRL1, OR2AG1, OR2B11, OR56A3, OR5A1, OR5AN1, OR9H1, ORM2, OSR2, PCSK1N, PDCD1LG2, PGA3, PGD,
PGM5, PITX3, PKP3, PLA2G4D, PLET1, PNPLA6, POM121C, PPM1J, PRR18, PRTN3, PTPA, PTPRA, PXT1, RAB11FIP5, RAB40B, RAD21L1, RAD23A, RADIL, RANGRF, RARRES1, RBM24, REDIC1, RET, RHOJ, RNASE9,
ROBO2, ROPN1L, RP1L1, RSPH4A, S100A6, S100G, SCRT2, SEC23B, SEMA3F, SET, SLC26A9, SLC2A7, SLC35A3, SLC35G5, SLC38A7, SLC8A3, SMARCD1, SMIM43, SOST, SPACA5, SPATA16, SPATS1, SSTR5, ST8SIA1, STING1,
STKLD1, STRC, SV2C, TAF7L, TBX15, TCF21, TEKT2, TEKTIP1, TEX48, TEX53, TFAP2A, TGM6, THTPA, TIMD4, TMEM151A, TMEM238L, TMEM45B, TMEM71, TMPPE, TNFSF4, TSKS, TSN, TSSK1B, TUBA4B, TWIST1,
UBE2T, UCN, UGP2, ULBP3, VCX, VSX1, XCL1, XKR3, ZC3H11B, ZMPSTE24, ZMYND10, ZNF133, ZNF593OS, ZNF804B, ZNF843, ZPR1, ZSWIM8
